Set: Genes Up-Regulated In Genes Changed In HDACi 9B Treated Vs Untreated Friedreich Ataxia Patient Blood Cells GSE30933
Species: Mus musculus
Database: Enrichr library HDSigDB Mouse 2021
Study: GSE30933
Set type: gene signatures collected for Huntington's disease research
Resource: https://www.hdinhd.org/

Genes (21):
Naa10, Flad1, Tmem234, Mbd6, Rnf123, Alg3, Zgpat, Tmem175, Cnksr3, Ripk3, Atp13a1, Aspscr1, Celf6, Acadvl, Sars2, Exoc7, Zbtb48, Med25, Nadsyn1, Lztr1, Rcn3
